Organism: Homo sapiens
Source: Enrichr library LINCS L1000 Chem Pert
Set type: genes differentially expressed after treatment with a drug or compound
Resource: https://clue.io/

Up-regulated or higher (25):
ARHGAP28, ATP8B2, CALU, CLEC11A, CLN8, DUSP3, DYNLL1, EPS8L1, FOXN1, HUS1, ICAM1, IER3IP1, ITGA2, KHDC4, KRIT1, MOG, NEU2, NOP14-AS1, NOX4, NPY, P2RY13, PTPN22, STAMBP, STUM, TAF4B

Down-regulated or lower (51):
- ADCY9 (adenylate cyclase 9)
- ADNP (activity dependent neuroprotector homeobox)
- AKR1C1 (aldo-keto reductase family 1 member C1)
- AMPD3 (adenosine monophosphate deaminase 3)
- ANGEL2 (angel homolog 2)
- APEH (acylaminoacyl-peptide hydrolase)
- APPBP2 (amyloid beta precursor protein binding protein 2)
- BBS9 (Bardet-Biedl syndrome 9)
- BTN3A1 (butyrophilin subfamily 3 member A1)
- CDK5RAP3 (CDK5 regulatory subunit associated protein 3)
- CHIC2 (cysteine rich hydrophobic domain 2)
- COG7 (component of oligomeric golgi complex 7)
- COQ8A (coenzyme Q8A)
- CRIM1 (cysteine rich transmembrane BMP regulator 1)
- CRY2 (cryptochrome circadian regulator 2)
- DDX3X (DEAD-box helicase 3 X-linked)
- DNAH3 (dynein axonemal heavy chain 3)
- DUSP4 (dual specificity phosphatase 4)
- EGFR (epidermal growth factor receptor)
- EHD3 (EH domain containing 3)
- ELAVL1 (ELAV like RNA binding protein 1)
- ENOPH1 (enolase-phosphatase 1)
- EPAS1 (endothelial PAS domain protein 1)
- FEV (FEV transcription factor, ETS family member)
- FKBP2 (FKBP prolyl isomerase 2)
- H3C8 (H3 clustered histone 8)
- HTR3A (5-hydroxytryptamine receptor 3A)
- ITIH4 (inter-alpha-trypsin inhibitor heavy chain 4)
- MTMR1 (myotubularin related protein 1)
- NPRL2 (NPR2 like, GATOR1 complex subunit)
- NR2F6 (nuclear receptor subfamily 2 group F member 6)
- OSGIN1 (oxidative stress induced growth inhibitor 1)
- PCM1 (pericentriolar material 1)
- PPP1R17 (protein phosphatase 1 regulatory subunit 17)
- PRG4 (proteoglycan 4)
- PRR15L (proline rich 15 like)
- PSMA7 (proteasome 20S subunit alpha 7)
- RAB11B (RAB11B, member RAS oncogene family)
- SRSF11 (serine and arginine rich splicing factor 11)
- STEAP1B (STEAP family member 1B)
- TRIB3 (tribbles pseudokinase 3)
- ZNF783 (zinc finger protein 783)
- ZNHIT2 (zinc finger HIT-type containing 2)
- ZNHIT6 (zinc finger HIT-type containing 6)
- ZSCAN18 (zinc finger and SCAN domain containing 18)
- ZSCAN2 (zinc finger and SCAN domain containing 2)
- ZSCAN5A (zinc finger and SCAN domain containing 5A)
- ZSWIM1 (zinc finger SWIM-type containing 1)
- ZWILCH (zwilch kinetochore protein)
- ZWINT (ZW10 interacting kinetochore protein)
- ZXDB (zinc finger X-linked duplicated B)

Set: CPC008 HT29 6H-BRD-K54687541-10.0
